Organism: Mus musculus
Source: Enrichr library RNA-Seq Disease Gene and Drug Signatures from GEO
Set type: genes differentially expressed between conditions of a GEO RNA-seq study
Resource: http://www.ncbi.nlm.nih.gov/geo/

Up-regulated or higher (496):
Bmerb1, 6430548M08Rik, Btbd8, Abcb10, Acat1, Acbd5, Acot7, Acp1, Acsbg1, Actb, Actg1, Actr2, Adam22, Adcy2, Aff4, Agpat4, Agrp, Ahi1, Akap12, Alcam, Ank2, Ankrd12, Anp32b, Anp32e, Anxa6,
Ap1s2, Ap2m1, Apmap, Apoe, App, Aqp4, Arhgap36, Arl6ip1, Arl6ip5, Arrb2, Asrgl1, Atp1a2, Atp1b1, Atp2b1, Atp5f1a, Atp5f1c, Atp5f1e, Atp5po, Atp6v1a, Atp6v1b2, Atp6v1c1, Atp6v1e1, Avl9, Avp, B2m,
Bag4, BC031181, Bex1, Bex3, Blmh, Bmpr2, Brinp1, Bsg, Cadm1, Cadps, Calb1, Camta1, Canx, Cartpt, Cbx3, Ccdc47, Cct8, Cdc50a, Cetn3, Chga, Chpt1, Cit, Ckb, Clic4, Clta,
Cltc, Cnbp, Cntn1, Cntnap2, Comt, Cops2, Cox6c, Cox7a2l, Cox7c, Coxfa4, Cpe, Crebrf, Csde1, Csnk2a1, Ctsf, Ctsl, Cul3, Dctn1, Dctn5, Ddx1, Ddx24, Ddx3x, Ddx6, Dgcr2, Dlat,
Dlst, Dnaja1, Dnajc10, Dnajc6, Dnajc7, Dnm1, Dpysl2, Dst, Dtd1, Dync1h1, Dynll2, Dynlt3, Dzank1, Dzip3, Ednrb, Eef1a1, Eef1b2, Eef2, Ehd3, Eif2s2, Eif2s3x, Eif3c, Eif3e, Eif3f, Eif3k,
Eif3m, Eif4a2, Eif4b, Eif5, Emb, Eno2, Erc1, Esyt2, Fam91a1, Fbxo3, Fdft1, Fem1b, Fip1l1, Fkbp3, Fndc5, Fth1, Fus, Gabra2, Gabre, Gabrg1, Gad1, Gad2, Gak, Gap43, Gdap1,
Gdi1, Gdi2, Ghitm, Glg1, Glod4, Glud1, Gm10288, Gm10359, Gm12671, Gm15500, Mtrnr2l7, Gm4202, Gm4332, Gm45234, Gm5148, Rps7-ps3, Gm6863, Gm7336, Gm8355, Gm9794, Gm9843, Gnas, Gnb1, Gnptg, Golga3,
Golgb1, Golm2, Gpm6a, Gpm6b, Gpr27, Gprasp1, Gucy1a2, H2az1, Hars1, Hcfc2, Herc1, Hif1a, Hmgcs1, Hnrnpa1, Hnrnpd, Hnrnpk, Hsp90aa1, Hsp90ab1, Hsp90b1, Hspa4, Hspa5, Huwe1, Ik, Impact, Iqcb1,
Itfg1, Itih3, Itm2c, Kcnc1, Kcnj10, Kif5b, Kifbp, Klhl24, Laptm4a, Laptm4b, Lmbrd1, Lrpap1, Lsamp, Ly6h, Macf1, Map1a, Map2, Map2k1, Marcks, Matr3, Mbp, Mdh1, Med13, Mesd, Metap2,
Mfap1b, Mfsd6, Micu3, Mobp, Morf4l1, Mrfap1, mt-Atp6, mt-Co1, mt-Co2, mt-Co3, mt-Nd1, mt-Nd2, mt-Nd3, mt-Nd5, Mt1, Mtdh, Mtpn, Mycbp2, Myo5a, Myo9a, Naca, Nap1l1, Nap1l5, Nars1, Ncald,
Ncam1, Ndn, Ndrg2, Ndufa13, Ndufb5, Ndufs2, Ndufv1, Nebl, Nf1, Nfe2l1, Npy, Npy2r, Nr1d2, Nr3c1, Nrbp1, Nrdc, Nsg1, Ntm, Nucb2, Nucleolin, Oaz2, Oga, Oxct1, Oxt, Pcbp2,
Pcdh7, Pcm1, Pcp4, Pcsk1n, Pcyox1, Pdcd4, Pfdn5, Pgk1, Pgrmc1, Pi4ka, Gpi1, Pik3r1, Pink1, Pitpnc1, Pkp4, Plcb4, Plcl1, Plp1, Pls3, Pon2, Ppia, Ppp3ca, Prdx1, Prepl, Prickle2,
Prkacb, Prpf19, Psma6, Psmb1, Psmd5, Psmd8, Ptgds, Ptges3, Ptma, Ptn, Pygb, Rab2a, Rab7, Rab9b, Rack1, Ran, Rangap1, Rapgef6, Rasgrf1, Rasgrf2, Rcan2, Rcbtb1, Rcn2, Reep5, Resp18,
Retreg2, Rgs2, Rlim, Rnf11, Rora, Rpl11, Rpl13, Rpl13a, Rpl14, Rpl15-ps3, Rpl17, Rpl18a, Rpl19, Rpl21, Rpl22, Rpl22l1, Rpl23, Rpl23a, Rpl24, Rpl26, Rpl3-ps1, Rpl30, Rpl31, Rpl32, Rpl35a,
Rpl36, Rpl36a, Rpl37, Rpl37a, Rpl37rt, Rpl38, Rpl4, Rpl41, Rpl5, Rpl6, Rpl7, Rpl7a, Rpl8, Rpl9, Rplp0, Rplp1, Rplp2, Rps10, Rps12-ps3, Rps13-ps1, Rps14, Rps15, Rps15a, Rps16, Rps17,
Rps2, Rps20, Rps21, Rps23, Rps23-ps1, Rps24, Rps25, Rps26, Rps27, Rps27a, Rps27rt, Rps28, Rps29, Rps3a1, Rps4x, Rps5, Rps6, Rps6-ps4, Rps7, Rps9, Rpsa, Rrp1, Rsf1, Rtn4, Scamp1,
Scarb2, Scg2, Scg3, Scn3a, Scrn1, Sdc2, Sdcbp, Sdha, Selenop, Selenot, Serbp1, Serinc1, Set, Sgtb, Skp1, Slc1a2, Slc1a3, Slc49a4, Slc4a1ap, Slc4a4, Smarca5, Smarcal1, Smarcc1, Smarcc2, Smc6,
Snap25, Snapin, Spag9, Sparcl1, Spock1, Sptbn1, Srp14, Srp68, Srpk2, Srsf5, Ssr1, St13, St8sia3, St8sia4, Stk25, Stmn1, Stmn2, Strn3, Stx12, Suco, Sumo2, Supt4a, Susd4, Syne1, Tcf25,
Tcp1, Tkt, Tmem170b, Tmem50a, Tmsb4x, Tmx2, Tnks, Tnks2, Tomm34, Tomm70a, Tonsl, Tpt1, Tril, Trim37, Trim44, Tsc22d1, Tsn, Tspyl2, Ttyh1, Tuba4a, Tubb4a, Txnl1, Uba52, Ubb, Ube4b,
Ubr5, Unc80, Uqcr11, Uqcrh, Usp14, Usp22, Usp33, Usp9x, Vat1, Vdac1, Vps35, Vsnl1, Wdfy1, Wdr6, Xrn1, Ywhab, Ywhah, Ywhaq, Zbtb44, Zfp687, Zkscan16

Down-regulated or lower (497):
Minar2, Aak1, Abr, Acp2, Actr1a, Actr1b, Acvr2a, Adgrl1, Agap1, Ago2, Akap11, Akt1, Aldh9a1, Alg2, Ankrd17, Anks1b, Ap1g1, Aplp1, Aplp2, Arf1, Arf3, Arhgap1, Arhgap32, Arhgap35, Arhgdia,
Arhgef9, Arid1a, Arih1, Arl8a, Asb8, Atat1, Atn1, Atp1a1, Atp1a3, Atp1b2, Atp2b2, Atp5f1b, Atp5mc1, Atp6v0d1, Atp6v1g2, Atraid, Atxn10, Atxn7l1, Baiap3, Baz1b, Bcap31, Bhlhe40, Bicra, Braf, C2cd2l,
Cacna1a, Cacna1b, Cacna1e, Calm2, Calm3, Camk2a, Camk2b, Camsap3, Capns1, Caprin1, Capzb, Cbarp, Cblb, Cbx5, Ccdc186, Cd151, Cd81, Cdc42, Cdk18, Cdr1, Cds2, Celf2, Celf3, Celf4, Celf5,
Cfl1, Cic, Cipc, Cited1, Clasp1, Clasp2, Clip3, Clu, Cmip, Cnot1, Cnst, Commd7, Copg1, Cops5, Coro2b, Crtc1, Cryz, Cst3, Ctsd, Ctxn1, Cx3cl1, Cyb5b, Cyb5r3, Cyria, Nopchap1,
D430041D05Rik, Dad1, Dagla, Dalrd3, Dbi, Dcaf7, Dclk1, Ddah1, Ddx17, Dgkk, Dhx15, Disp2, Disp3, Dnah1, Dnajb14, Dnal1, Dnm1l, Dnm3, Dync1i2, Dynlrb1, Dzip1, Ece1, Efna2, Efna5, Eif4g2,
Enah, Eno1, Ep300, Eri3, Ext2, Fads2, Faim2, Fam234b, Fkbp1a, Fkbp2, Fkbp4, Fkrp, Fndc3a, Fzd5, G3bp1, G3bp2, Gaa, Gab2, Gabarap, Gabarapl1, Gabrb1, Gapdh, Gdpd1, Gigyf2, Glyr1,
Gm10123, Gm17131, Gm17132, GM20721, Gm20775, Gm29216, Gm42669, Gm42785, Gm42857, Gm42927, Gm45038, Gna13, Gnao1, Gng3, Got2, Gpr101, Gpr107, Gpr50, Gprasp2, Gpx3, Grid2, Gsk3b, Gstm1, H4c4, Hid1,
Hipk1, Hivep1, Hnrnpa2b1, Hook3, Hp1bp3, Hpcal4, Hsbp1, Hspa12a, Hspa8, Hspd1, Hsph1, Hyou1, Ids, Ildr2, Ina, Irs2, Irs4, Jun, Kat2a, Kazn, Kcmf1, Kcna6, Kcnd3, Kdm2a, Kif1b,
Kif5c, Klf7, Kmt2a, L1cam, Lars2, Ldha, Leng8, Leprotl1, Lmtk3, Lonrf2, Lpcat4, Lrrc47, Lrrc8a, Lrrn1, Ly6e, Maged1, Map4, Mapre2, Mapre3, Mapt, Marcksl1, Mbd5, Mboat7, Mdga1, Mdga2,
Mdh2, Mef2d, Megf8, Mest, Mical3, Midn, Mlec, Mmachc, Msi2, Msl1, mt-Cytb, mt-Nd4, mt-Nd4l, mt-Nd6, Mtf1, Mtss1, Mtss2, Mtx3, Myadm, Myl12b, Nabp2, Ncs1, Necap1, Nedd4l, Negr1,
Nfasc, Nfat5, Nfia, Nfix, Nfrkb, Nisch, Nlk, Nnat, Nol4l, Nop56, Nptxr, Nrip1, Nrsn1, Nrsn2, Nrxn3, Nsd1, Nsmf, Ntrk2, Ntrk3, Nxf1, Nynrin, Oaz1, Ogfod1, Opcml, Osbp,
P4ha1, Pabpc1, Pafah1b1, Pafah1b2, Paip2, Pak1, Pak2, Pak3, Parm1, Pbx1, Pcdhgc5, Pcgf2, Pclo, Pde2a, Pdyn, Pea15a, Peg10, Peg3, Phyhip, Pianp, Pign, Pigq, Pip4k2b, Pja1, Pkd1,
Plagl1, Plekhb1, Plekhb2, Plekhm1, Plppr2, Plxna1, Pnma8a, Pom121, Pomc, Por, Ppp2r1a, Prkaca, Prkar1a, Prr13, Prrc2a, Prrc2b, Prrc2c, Prrt1, Prrt2, Psap, Psme3ip1, Ptms, Ptprn, Qrich1, R3hdm4,
Rab11b, Rab11fip4, Rab1b, Rab22a, Rac1, Rad23a, Ramac, Ranbp6, Rap2a, Rbm39, Rbm5, Rbms3, Reep2, Rint1, Rmnd5a, Rnf14, Rnf145, Rnf169, Rnf187, Rpl10, Rpl10-ps1, Rpl17-ps10, Rpl29, Rpn1, Rps13,
Rps3, Rps6ka2, Rtn1, Rtn3, Runx1t1, Rybp, S100pbp, Samd4b, Sap130, Scd1, Scml4, Scn7a, Scn9a, Sdf4, Sec31a, Selenom, Serpina3n, Sesn3, Sez6l, Sez6l2, Sf1, Sf3a1, Sf3b4, Sfpq, Sgpp1,
Sgsm2, Shank1, Shisa6, Sik3, Ski, Slc22a17, Slc23a2, Slc25a12, Slc25a4, Slc27a1, Slc68a1, Slc6a1, Slc6a11, Slc7a14, Slitrk1, Slitrk3, Smdt1, Smg1, Smg7, Smim10l1, Snhg11, Snrnp200, Snrpa, Snrpn, Sod1,
Son, Sorbs2, Sorl1, Sos1, Specc1, Spen, Spin1, Spock2, Srrm2, Srsf3, Ss18l1, Ssbp3, Sst, Stip1, Ston2, Stxbp5, Sub1, Sv2c, Syn1, Syngap1, Syp, Taf9b, Tagln3, Tbx3, Tcf7l2,
Tead1, Tecr, Tenm1, Tenm2, Tet1, Tfg, Thra, Timm17b, Timp2, Tma7, Tmed4, Tmem126b, Tmem255a, Tmem47, Tmem72, Tmem8b, Tmod2, Tnr, Top1, Tox2, Tox4, Trp53, Trim26, Trim62, Trio,
Tro, Trrap, Tspan3, Tspan7, Ttc3, Ttc39b, Tuba1a, Tuba1b, Uba1, Ubap2, Ubap2l, Ubc, Ube2b, Ube2h, Ube2i, Ubfd1, Ucp2, Vamp2, Vezt, Vgf, Vps26b, Wbp11, Wbp2, Wdfy3, Wdr45b,
Wdr83os, Wdtc1, Wfs1, Xpr1, Xylt1, Yaf2, Ywhae, Ywhag, Ywhaz, Zbtb20, Zfc3h1, Zfp207, Zfp275, Zfp329, Zfp334, Zfr, Zim1, Zmiz1, Zmym3, Zmym4, Zranb2, Zwint

Set: AMPK R299Q Brain - Hypothalamic Arcuate Nucleus Knockin GSE73436
Study: GSE73436
